Silenced gene: FAM83F
Species: Homo sapiens
Database: CM4AI KOLF21J CRISPRi Gene Perturbation Atlas, Harmonizome

Up-regulated genes (233):
IL31RA, PDK4, PNPLA1, SERPINI1, GBA3, PRSS54, EXTL2, ARR3, DRC1, CFAP107, PTH, SPAAR, NPIPB8, DNAJC10, ATP8B4, NIBAN3, CXorf58, LY6G5C, NAT2, ARHGAP9, RFX2, NOL9, CFHR3, PARVA, SPMIP3,
SF3B5, TPH1, CRYGN, PPRC1, BDKRB1, EMP1, EPHX4, LCT, CHN1, APOA2, ERVV-1, CLEC19A, TBC1D3L, CELA2A, USP50, WNT7B, SLC36A3, LYZL1, IL5, CASZ1, ELANE, ALOX15, CPO, ALDOB, IRF5,
DSPP, MBOAT4, SYCP1, PTGS1, TRPM5, SOSTDC1, IL5RA, C3orf22, IL21R, ZNF611, FSD1L, ADAP1, C17orf113, TBXT, PICALM, C5orf46, ARL13A, TMEM202, HMX3, FOXI2, EGR2, CARNS1, CPS1, B4GALNT1, EPPIN,
SSTR3, HMGCLL1, SPATA33, AGAP2, DYNLL1, XPO7, GANAB, SNAP47, SAXO5, CERKL, CST4, MB, CCM2, FBXO39, SH2D6, CHRNG, PROB1, TBX1, RNF39, TM4SF20, LCN9, SMYD1, GJB3, CD34, CARMIL1,
HMGN3, ANKRD39, HP, ANKS4B, GNGT2, FUS, BMP5, PPP1R27, SKOR2, CCDC198, SELPLG, GPR55, QRFP, C1QL4, MLC1, QRSL1, LY6G6D, PLEKHG7, CCNA1, RD3, JUNB, EXOC1L, SPDYE8, THADA, GUCY2D,
ZPLD1, SLC22A16, PRH2, ISLR, NHLRC4, DEFB108B, KLHL33, DBX2, C2orf72, MUC13, CALHM3, TRIM63, GRAPL, GARIN1A, VIT, SGTA, CHRM1, STX11, UGT1A9, TLR7, MBLAC2, TGM3, CXCL11, TSHZ2, TNFRSF25,
GNAT3, EMX1, TDRD10, ABHD1, CCDC112, SCGB3A1, SGIP1, HBG2, GAD2, RRAD, B3GNT8, UMODL1, RFX6, ZCCHC24, LRTM2, SOWAHA, KHDC3L, CYP26B1, C8orf74, SYVN1, FGD4, PFN4, STYXL1, SLC9A2, LRRC61,
GSTA1, TGM7, SPTBN4, SLC2A5, NTM, NCCRP1, FUT3, SCRT1, ZNF99, PLSCR5, SPEF2, MEOX1, LGALS4, ADAMTSL5, VPS13B, CTSS, SYNE3, CMC4, SLC17A6, TYR, STRAP, ATP2C2, PATE2, RHEX, TLK1,
ARX, SRPX2, ZC3H12D, TEX35, INHBC, CFAP184, PPEF2, TAS2R13, WNT10B, POU4F3, TMA7B, TAS2R1, PAGE4, APOO, CNR1, CIT, TLE6, ZNF703, LRPPRC, SIDT2, PSMA8, ERICH3, WDFY4, UTS2B, KRTAP10-11,
PITX3, PCDHB9, GSTM5, GPRASP3, MGAM2, PIGS, PMIS2, OR2AG1
